Organism: Homo sapiens
Source: Enrichr library Drug Perturbations from GEO
Set type: genes differentially expressed after treatment with a drug or compound
Resource: http://www.ncbi.nlm.nih.gov/geo/

Up-regulated or higher (361):
AADAC, ABCA12, ACO1, ADAMTS1, ADAMTS5, ADGRF5, ADGRG7, ADGRL4, AEBP1, ALDH3A1, ALDOB, AMOTL2, ANGPT2, ANGPTL4, ANXA10, AOC3, APCDD1, APLNR, APOLD1, APPL1, APTR, AQP9, ARMCX1, ARRDC3, ASPN,
ATRN, AXDND1, BAMBI, BCL10, BNIP3, BPGM, C12orf75, C1R, C3orf85, C4A, CA1, CA2, CARD6, CAV1, CBR3, CCDC3, CCL18, CCL2, CCL8, CCN1, CCN2, CCN4, CCR10, CD55, CDR2L,
CEMIP, CFH, CFI, CH25H, CHI3L1, CHMP4C, CHN1, CHP2, CLDN18, CLDN2, CLEC3B, CMTM2, COL12A1, COL15A1, COL1A1, COL1A2, COL3A1, COL4A1, COL5A1, COL5A2, COL5A3, COL6A2, COL6A3, COX7A1, CRIP2,
CRYAB, CT83, CTAGE8, CTHRC1, CTSK, CXCL11, CXCL5, CXCL6, CYBRD1, CYP2B6, CYP2C18, CYP4X1, DCN, DEFA5, DEFA6, DEPP1, DMBT1, DNAJB4, ECM1, EDNRA, EDNRB, EFEMP2, EGFL6, EGR1, EMCN,
ENKUR, EPHX1, ERRFI1, F2RL2, F3, FABP1, FAM3B, FAP, FBLN5, FCGR1BP, FCGR1CP, FGF2, FJX1, FLJ35700, FLJ36848, FLRT3, FMO1, FOLH1, FOS, FOSB, FOXF1, FOXF2, FOXQ1, FPGT, FPR2,
GAS1, GAS2L3, GCG, GEM, GFPT2, GGT5, GIPC2, GJA1, GOLGA2P7, GPC6, GPM6B, GPR84, GUCY1A1, GULP1, HAS2, HBA1, HBB, HCAR3, HILPDA, HLA-DRB4, HOXA5, HOXD8, HSD11B1, HSD17B2, HTRA1,
IGDCC4, IGFBP3, IGHV4-31, IGKV4-1, IGLV1-44, IGSF6, IL11, IL18RAP, IL1A, IL1B, IL24, IL6, INHBA, INHBC, IRAK3, ISLR, ITGA2, ITGAV, JMY, JUN, KCNJ2, KCTD11, KLHL2, KLK10, KLK6,
LAMB1, LAMC1, LHFPL6, LIAT1, LINC01002, LINC01116, LOC100287696, LOC100288675, LOC100288985, LOC100506591, LOC100509558, LOC100510495, LOC102606465, LOC158402, LOX, LOXL1-AS1, LPL, LRG1, LRP4, LRRC32, LRRC66, LUM, LYZ, MAB21L3, MAFIP,
MAP1B, MAP3K20-AS1, MATCAP2, MCEMP1, MCTP1, MEOX1, MFAP2, MGAM, MIR210HG, MME, MMP1, MMP13, MMP3, MMP9, MT-CO3, MT-ND6, MUC17, MX2, MXRA5, MYOCD, NAMPT, NCKAP1, NEDD4, NFE2L3, NID2,
NME5, NMU, NNMT, NPIPB15, NPTX2, NQO2, NR4A2, NXN, OLFML2A, OSR2, P3H2, PANK1, PCDH17, PCDH18, PDGFD, PFKFB3, PHLDA1, PI15, PLA2G4A, PLAAT3, PLAT, PLAU, PLK2, POFUT4, POLI,
PRKAR2B, PROCR, PROK2, PROS1, PRR16, PRRG1, PRSS1, PRSS2, PTGS2, PTP4A3, PTX3, PXDN, RAI14, RARRES1, RASL12, RCAN2, REG1B, REG1CP, REG3A, RETNLB, RGS5, RND1, RNF157, RNF183, RNF186,
RTL10, SACS, SAR1A, SCG2, SDC2, SELE, SEMA4B, SERPINA3, SERPINB3, SERPINB7, SERPINE1, SERPINH1, SERPINI1, SI, SLC16A14, SLC28A2, SLC36A4, SLC38A6, SLC51A, SLC6A14, SLCO1B3, SNAI2, SNHG17, SPARC, SPHK1,
SPOCK1, SPP1, SRD5A3, SST, STC1, STMN2, STON1, STRIP1, STX19, STXBP5, SULF1, SULT1C2, TAC1, TAF1A, TCIM, TDO2, TFF2, THAP5, THBS2, THY1, TIPARP, TLR2, TM4SF20, TM4SF4, TMEM135,
TMEM158, TMEM45A, TNFAIP6, TNFRSF6B, TPRG1, TRIB2, TRIM40, TRIM58, TSHZ3, TSPAN11, TTC7B, TTR, TTYH3, TUBA1A, TWIST1, TYW2, UGT2B15, UGT2B17, UGT2B28, UNC5CL, VCAM1, VCAN, VEGFC, VIP, WDR5B,
WNT2, WNT5A, XIST, ZBTB6, ZCCHC24, ZCWPW2, ZMYM1, ZNF184, ZNF185, ZNF320, ZNF407-AS1

Down-regulated or lower (239):
ABCB1 ABCG2 ABHD12 ABI3 ADAP2 AICDA ANXA13 AQP11 AQP8 ARHGAP45 ARHGAP9 ATOH1 ATRIP BANK1 BEST2 BTNL8 CAPG CBLIF CCDC125 CCL14 CCL21 CCL22 CCL5 CCR3 CCR6
CCR7 CD160 CD19 CD1C CD37 CD3D CD3G CD52 CD7 CD83 CD8A CDA CEBPA CENPU CHRDL2 CKB CLDN8 CNGA1 CNNM3 CNTRL CORO1A CR1L CR2 CRIP1 CST7
CTAG2 CTSG CYFIP2 CYP3A5 CYP4F11 DEFB4A DENND1C DNAJC17 EIF1AY EOMES ERAP2 ESPN FAM149A FCMR FCRL4 FCRLA FGFBP1 FOXM1 FYB1 GBP3 GGTLC3 GLDN GPC2 GPR171 GPR18
GUCA2B GZMA GZMB H3C10 HEATR6 HEPACAM2 HINT3 HOXB13 HOXD10 HOXD11 HOXD13 HRCT1 HSH2D HTATSF1P2 HVCN1 ICOS IDO1 IFNG IGLV3-19 IKZF3 IL10RA IL2RB IL32 INO80E IRAG2
IRAK4 ITGAL ITK ITPKA KDM5D KIF21B KLK1 KLRB1 KLRC1 KLRK1 KRT12 KRT6A L1TD1 LAG3 LCK LCP1 LGALS2 LILRA3 LILRA4 LINC00261 LINC00537 LINC00921 LIPE-AS1 LOC100131564 LOC100505608
LOC100507516 LOC100508591 LOC100510507 LOC100510519 LOC153684 LOC220729 LOC389831 LTF MAP4K1 MCOLN2 MED22 MEF2B MEP1B MIX23 MMP7 MPP1 MS4A1 MST1 MT1M MYL5 NAPSB NCKAP1L NDUFAF1 NEU4 NEURL1B
NKG7 NLRC3 NLRP2 NPIPB5 NXPE4 P2RY10 PASK PAX8-AS1 PCED1B PCSK9 PDCD4-AS1 PGGHG PILRB PLA2G12B PLA2G2D PLCD1 PNLIPRP2 POLR2J2 POMZP3 PP14571 PRAP1 PRF1 PTPN6 PTPRR PYGL
RAB37 RAD54L RELT RHOH RNF125 RPS4Y1 RSAD2 SAA4 SAMD13 SASH3 SCD SCNN1B SCNN1G SCRN1 SELL SF3A3 SHISA2 SKAP1 SLA SLAMF6 SLC18A1 SLC25A34 SLC38A12 SPIB SPRR1B
SQLE STAP1 STEAP3 SYNGR3 TBC1D10C TBX10 TCL1A TIAM1 TIGIT TLCD1 TMEM106C TMEM200A TMEM220 TMEM255A TNFRSF1B TNFRSF25 TNFSF13B TNNI2 TOR1B TOX2 TPSG1 TPX2 TRAC TRBC1 TRDV3
TRMT2B TUT1 TXLNGY UCA1 UCP2 USF1 VANGL2 VIPR1 VPREB3 XCL2 ZAP70 ZBED2 ZBTB17 ZP3

Gene set: azathioprine DB00993 human GSE38713 sample 3194
Study: GSE38713
